# maleic-hydrazide

Organism: Homo sapiens
Source: Harmonizome dataset LINCS L1000 CMAP Chemical Perturbation Consensus Signatures
Set type: small molecule perturbation
Association: gene-small molecule associations by differential expression of gene following small molecule perturbation
Measurement: gene expression by L1000 assay

Increased expression (1):
MAMLD1
